# GATA4_INACTIVATION_GDS3663_519_mouse_Endothelial-derived cells

Organism: Mus musculus (genes given as human orthologs)
Source: Harmonizome dataset GEO Signatures of Differentially Expressed Genes for Gene Perturbations
Set type: gene perturbation
Association: gene-gene associations by differential expression of gene A following perturbation of gene B
Measurement: gene expression by microarray

Increased expression (195):
AHCY, AKT1S1, ALOX15, AMBN, ANKRD31, ANKRD7, ANXA7, APLN, ARMC2, ATP1A2, BCL3, BCL9L, BCLAF1, BDKRB1, BRD10, BRPF1, BZW2, CAB39, CABIN1, CALU, CCDC14, CCDC167, CELA2A, CENPT, CEP170,
CEP63, CFP, CGGBP1, CHD2, CHRD, CHRM3, CIAO3, CIDEB, CLSPN, CNNM4, COPS5, CREBZF, CRYGA, CSDE1, CTDNEP1, CYB561A3, CYP26A1, CYP39A1, CYP4F8, CYTH1, DCC, DCST1, DNAAF19, DRD3, EEIG1,
EIF3K, EIF3M, ELP5, EPS8L3, ERP44, EXOC3L4, F10, FAM170A, FAM217A, FAM221B, FBLIM1, FBXL8, FOLR1, FOXO3, G6PC2, GABRA5, GALNT9, GALR2, GAS2L3, GDF5, GJA1, GK5, GPR20, GTF2H1, HAUS3,
HMG20B, IGF2, IL12RB2, INO80C, ITLN1, ITPKA, KIF7, KLHL22, LAG3, LAMB3, LGI2, LONP1, LPXN, LRCH4, LRRFIP1, LTB4R2, MANF, MAST4, MBLAC1, MCEE, MCM7, METTL21A, MRFAP1, MRPL36, MTERF2,
MYH2, NDUFB4, NSUN2, NUDCD2, NUDT17, OR10A4, OR10J5, P2RX5, PA2G4, PABPC1L, PARS2, PCDHB4, PCNA, PCSK6, PEX7, PHF23, PINK1, PLD4, PLEKHO2, POFUT4, PON2, POU2F3, POU3F3, PPM1H, PSMA7,
PTPN23, RAPGEF2, RHOQ, ROS1, RPRML, RPS13, RPS23, RRAS, RTN4, RWDD1, S100A4, SCAND1, SCN11A, SCN4A, SCNN1A, SERPINA12, SERPINB7, SFR1, SFSWAP, SFXN1, SGO1, SHF, SIN3A, SIRT3, SIT1,
SLBP, SLC25A41, SLC27A2, SLC35B1, SLCO1C1, SNX7, SP1, SPATA4, SSH2, STRA6, SUMF1, SUPT5H, SYCP3, TAF6L, TAS1R3, TBCEL, TCAIM, TCP1, TCP11X2, TFCP2, TIPARP, TMEM14C, TMEM91, TNFSF8, TOMM34,
TP53TG5, TPRKB, TRIM54, TRIM65, TRPA1, TRPM5, TSGA13, UBA2, UBD, VEGFA, VGLL1, VPS25, VRK3, VWF, WBP4, WLS, YAE1, ZBTB32, ZNF598, ZZEF1

Decreased expression (284):
A4GNT, ABCA4, ACTL7A, ACTRT1, ACVR2A, ADAM9, ADAMTS19, ADGRF1, AFP, AGPAT2, ANPEP, AOX1, APOH, ARCN1, ARHGAP10, ARHGAP45, ARMCX3, ASAP3, ASB18, ATE1, ATP5MC3, AVPR1B, AXDND1, BCL7B, BICDL2,
BMP5, BTNL2, C2CD4B, C2CD4C, CANX, CCDC102A, CCDC70, CCL13, CCL24, CCR7, CD177, CD53, CD69, CD70, CDCA7L, CDH15, CDHR3, CDHR5, CFL1, CIB3, CLDN16, CLEC11A, CLEC4G, CLK1, CLPS,
COCH, CPA5, CPZ, CRACR2B, CRIPTO, CRTC2, CTRC, CXCR3, CYB561D2, CYCS, CYTH4, CYTL1, DDHD1, DOK5, DOK7, DRC12, DUSP14, EFHB, EFHC1, EFL1, EIF3D, EIF4A1, EIF4A2, EIF5, EPHX2,
F13B, FAM168A, FASTK, FBL, FBP2, FBXO15, FBXO2, FBXO41, FEV, FFAR4, FIGN, FNDC9, FOXA3, FZD10, GAB3, GABARAP, GAST, GDF2, GNG2, GPR183, GPR45, GPT2, GRIA1, GRIN2A, GRIN3A,
GTF2A1L, GZMM, HAUS1, HEMK1, HES3, HGFAC, HNRNPUL2, HOXD10, HPDL, HRH4, HSPE1, HTATSF1, HTRA4, HUNK, ICE2, IL36R, IL5RA, INS, IQCC, IQCF1, ISOC1, ITPRIPL2, KCNS3, KCNU1, KCNV2,
KERA, KLHL33, KRT35, KRT86, LEP, LGI4, LHX1, LINGO1, LIPN, LPL, LRCH2, LRRC36, LTA, MAGEB16, MAN2A2, MAPK13, MAT1A, MBL2, MCU, MFN1, MICALL1, MMEL1, MS4A8, MTHFS, MYO19,
MYOD1, NAP1L3, NCKIPSD, NDUFS8, NEMP1, NOC3L, NPDC1, NRL, NUP214, NUP58, OCEL1, OGDH, OLR1, OPRD1, OR51E1, OTP, OVOL2, P2RY1, P3H1, P4HA3, PAPSS2, PCDHA11, PCMTD1, PDC, PDCD1,
PEMT, PGGT1B, PHTF1, PILRA, PLAU, PLCXD3, PLIN5, PLPP4, PLXNA4, PNMA3, POGK, PPP1CB, PRSS56, PTTG1, PUS3, RAB25, RABL3, RASD2, RASSF6, RASSF8, RBP3, RCVRN, RGS19, RGS7, RGS9BP,
RICTOR, RNF133, RNF186, RNPS1, RPE65, RPL8, RPS16, RRN3, RRP1B, RSPO4, RTN4RL2, RUFY1, RYR1, SAMD12, SAPCD1, SAR1B, SEC14L2, SEC23B, SELENON, SELENOV, SERPINA6, SF3B1, SHANK1, SHD, SIX5,
SLC25A22, SLC25A35, SLC26A1, SLC35E2B, SLF1, SLFNL1, SNX6, SP5, SPINK4, SPZ1, STAM, STK32C, SULF2, SVOP, SYNCRIP, SYT9, TAF9, TARS1, TAS1R1, TBC1D2, TBX1, TCHHL1, TEX13A, TGM6, TM6SF2,
TMEM121B, TMEM256, TMEM59L, TMEM72, TMOD4, TNMD, TOR1A, TPGS1, TREX2, TRIM27, TTBK1, TTPA, TUB, TXK, TYROBP, UBE2A, UBE2D2, UGT2B17, USP11, USP26, USP34, USP6NL, VMAC, WNT3, ZBTB6,
ZC2HC1B, ZC3H3, ZFP42, ZNF282, ZNF507, ZP1, ZRSR2, ZSCAN21, ZSCAN5B

Study: GDS3663
Link: http://www.ncbi.nlm.nih.gov/geo/query/acc.cgi?acc=GDS3663
